# BRD-K91003483

Organism: Homo sapiens
Source: Harmonizome dataset LINCS L1000 CMAP Chemical Perturbation Consensus Signatures
Set type: small molecule perturbation
Association: gene-small molecule associations by differential expression of gene following small molecule perturbation
Measurement: gene expression by L1000 assay

Increased expression (207):
MRPL40, TYROBP, UQCR10, MVB12B, IFIT1, RSAD2, PLN, AOC4P, MRPL39, ISG15, SNRNP25, DES, REEP2, TIMM10, ASNSD1, DPF3, SKP2, CSF1R, SLC25A12, OAS1, DSCC1, ACTR5, GID8, ORC3, NDUFA7,
VAMP5, PDLIM3, HSPA14, FAU, BLM, POLR2L, CD101, ENDOD1, FCER1G, RGS19, TFB1M, RPS28, ACTG2, RAD54B, IFIT5, MRPL22, HOXD13, ATAD2, NUBP2, MED18, NPRL2, APOC2, C19orf53, TREM2, COL8A2,
IFIH1, CTSW, USP18, RITA1, CSNK1A1, ATOX1, SNAP29, FAM90A1, PIN4, TXN2, CCNT1, EPCIP, PRDM12, NDUFB8, AIF1, LOC100130331, MYL1, NDUFS3, IFI6, MYOG, BCS1L, MGAT4A, SEC14L5, SLC45A2, SLC2A5,
LDB3, STARD13, CYC1, PFDN1, ZMAT5, SLC1A2, FXYD1, OR1F1, MRPL35, MNDA, PSPN, MRPL57, S100B, TAS2R4, NDUFA1, ECE2, SULT4A1, REG1A, NDUFA9, POLR1D, PTPRN2, SETD3, VASH1, ABCB1, HMMR,
EFR3A, CNN1, HEXIM1, MED9, GPR65, ZNF536, LMO2, UGT2A3, TK1, C8orf44, EMC9, CHRNA1, LY86, H1-3, NINJ2, MYF5, DYNLRB1, OAS3, KIR2DS4, HTR6, MRPS11, BBS4, RPS21, NEDD8, ACHE,
HLA-DRB1, NDUFB3, CUL2, RAB20, TMEM14A, RGS9, BTBD1, CREBZF, GEMIN6, OLA1, ABCB7, CTSS, AP3S1, CCR1, CENPA, SDS, UBAC1, ATP5PO, ANGPT4, LRCH1, SOSTDC1, TCP10L, PDLIM4, RABEPK, ASPN,
CYBB, XPO4, SPTB, SNX10, EFHC2, PRR34, CXCL10, IFIT2, EXO1, RAMP1, PITX3, PSMA7, TRAPPC4, C1QTNF3, SLIRP, DLAT, SMIM8, CD86, TEX13B, C1orf54, PRIM2, RFC5, RNASEH2A, POU4F2, POP7,
COX6A1, TAAR3P, TEX13A, MYBPC1, POU3F2, OIP5, RNGTT, PARM1, CYP2J2, GATA2, SRRD, SYT11, CD244, CDHR2, KIR3DL3, MIPEP, SLC18A3, PTPRM, SSX2IP, CASQ2, LGALS3, SPIB, CKS2, UQCR11, ASMTL,
ST20, NCAPD3, OR7C2, NPY, APAF1, SIGLEC15, DHRS7B

Decreased expression (202):
RBM6, CLASRP, DENND4B, CTCF, ABCF1, CAMTA2, HNRNPDL, CTC1, RBM5, RGL2, XBP1, BAZ2B, ARID5B, NCBP3, VCPKMT, TRIB1, LUC7L, MCL1, HSP90B1, HNRNPH3, ARHGEF2, CLK2, CBS, SEMA3C, GABBR1,
PLEKHA6, IVNS1ABP, SRRM2, RRBP1, GNPDA1, NEAT1, CDK5RAP3, DGKA, PIM1, TCP11L1, GTPBP2, CCNI, MAN2C1, WDR6, TSC22D3, ARHGAP45, MID1IP1, BHLHE40, C14orf93, TGOLN2, HSPA5, ZNF146, TMEM8B, PLEKHS1, PEA15,
SPCS3, SGSM2, PLXNB1, SPTBN2, ARHGEF11, GOLGA3, TAB2, MUC1, TJAP1, PODNL1, OS9, TPR, ARL4A, GTF2H4, NAB1, POU2AF1, GRB14, AARS1, ZDHHC17, PBX2P1, PKM, ABCA5, PPRC1, SRSF4, PGGHG,
NPIPA1, JUND, SAGE1, ACADVL, MAP3K4, CDK5R1, LDLR, TNFAIP1, USP3, HNRNPA2B1, AMIGO2, VPS52, RUFY1, VGLL3, NUCKS1, SEC63, MAP3K9, DNASE1L1, RING1, ZNF638, CLCC1, DDIT4, WLS, YIPF3, PFKFB4,
IRF4, NFATC2IP, CBX1, EWSR1, UBA5, GRAMD2B, SHMT2, CRTAP, TXLNA, EFS, AACS, NUDC, SON, ARAF, BRD1, SLC4A2, MCM2, VOPP1, HNRNPU, RBM26, KAT5, ADAMTSL4, CKAP4, TPP1, DPYSL2,
MBTPS1, ABCC10, PRPF3, PCYT1B, DDAH2, METTL25B, SETDB1, LARP6, MYC, SLC7A11, RASAL2, ZNF83, FLII, IBTK, DAPP1, AP1G2, CHST3, SOS2, HMGCS2, FBXL5, PRRC2C, ARIH1, ATP9B, HMGCL, HSPA6,
FRAT1, DLL3, EFCAB14, C1QL1, CDC25B, PGRMC2, SUPT7L, KIF21B, TMEM214, HDGF, NADK, PLK3, YARS1, GANAB, EFNB3, FUS, TMEFF1, VEGFA, AKT1, PKD1P1, IL23A, PCNX2, PAX1, PHACTR4, WIZ,
ARFIP1, IER3, MAL, EMSY, SEC31A, PTHLH, GOLM1, NOAZFP, INHBE, ASCC3, PDXK, ITGA10, SRSF6, E2F3, PGAP6, PDS5A, GOLGB1, SOX13, RMND5B, LMNA, RBM23, PAFAH1B1, MMP19, MTHFSD, LRFN3,
ALG13, NDFIP1
